# CPC006 HCC515 24H-pnu 74654-80.0

Organism: Homo sapiens
Source: Enrichr library LINCS L1000 Chem Pert
Set type: genes differentially expressed after treatment with a drug or compound
Resource: https://clue.io/

Up-regulated or higher (19):
ITGB5, CHRNA4, TRIM13, RPN1, ERAP1, PPARG, HDAC6, CUL4B, TFDP1, PWP1, BLM, CDH3, SYK, MPC2, ERLIN1, MVB12B, CREB1, CFAP68, PIGB

Down-regulated or lower (16):
ABCC6 ADAMTS7 ADGRE3 AKT1 AMDHD2 ANK1 BRD3OS CD27 CDKN2D DUSP3 ELSPBP1 FMO2 HUS1 LSR SMNDC1 TEAD3
